# AC-14-JQ68_0.01uM

Organism: Homo sapiens
Source: Harmonizome dataset NIBR DRUG-seq U2OS MoA Box Gene Expression Profiles
Set type: drug perturbation
Association: gene-drug perturbation associations by differential expression of gene following drug perturbation
Measurement: gene expression by RNA-seq

Dose=0.01uM, 7-(4-Carbamimidoyl-benzoylamino)-3-(3-methyl-butyrylamino)-heptanoic acid (GPI 562) (Novartis, 9908440)

Increased expression (19):
GAPDH, PPIH, RPS28, MYL2, TRAP1, IMPDH2, M6PR, UBC, MYL9, KAT8, RPS16, RPS18, UBL5, CDC20, MYL6, MRPL52, TMSB10, SPCS1, LGALS1

Decreased expression (6):
TBL2, YBX1, C12orf43, AP5M1, WEE1, FGF13

Link: https://pubchem.ncbi.nlm.nih.gov/compound/9908440
